# MGS1375 Murine male age30w left ventricle induction endoplasmic reticulum stress response gene ATF6 v uninduced GSE8322

Organism: Mus musculus
Source: Enrichr library SysMyo Muscle Gene Sets
Set type: genes differentially expressed in disease samples or models against controls
Resource: http://sys-myo.rhcloud.com/

Up-regulated or higher (186):
6720427I07Rik, 9230114K14Rik, Acbd3, Adam9, Adprhl1, Aggf1, Aldh1a2, Alkbh2, Ankrd10, Anp32e, Appl1, Arhgap12, Arhgap5, Arl5a, Arpc2, Asns, Baalc, Bex1, Blvrb, Bola2, Calr, Calu, Canx, Ccl12, Ccl7,
Cdc50a, Cdkn2d, Cenpc1, Cetn3, Cnot6, Cpeb1, Cpeb2, Cry1, Cyb5r1, Cyld, Dcaf11, Dcbld2, Dcun1d5, Ddx10, Ddx21, Derl2, Derl3, Dnajb11, Dnajb9, Dnajc21, Dnajc3, Dpy19l1, Dzip3, Eapp, Edem3,
Eea1, Eif1a, Elmod2, Emc2, Enah, Erbin, Erp29, Fam174a, Fam8a1, Fbxo9, Fem1b, Filip1l, Fkbp2, Fpgt, Ftsj3, Gadd45g, Gars1, Gas5, Gm9794, Gnl3, Heca, Herc4, Hnrnpm, Hsp90b1, Hspa5,
Icam1, Ints3, Ipo5, Kif5b, L2hgdh, Leprot, Lgals3, Lin7c, Lmcd1, Lyar, Map2k1, Map3k3, Mbnl2, Mex3c, Mgl2, Mrc1, Mt2, Mthfd2, Mvp, Naf1, Nans, Nars1, Ndfip1, Ngdn, Nop58,
Nucleolin, Nup88, Nus1, Odc1, Ogfrl1, Osmr, P4hb, Pals1, Paxbp1, Pdia3, Pdia4, Pdlim5, Pgp, Pgs1, Picalm, Pja2, Plek, Pnpo, Polr3k, Ppm1b, Ppp1r3d, Pradc1, Prpf4b, Psat1, Pspc1,
Ptrh1, Pycr1, Rab6a, Rab8b, Rbm25, Rheb, Rhoq, Rnf19b, Rpl14, Rpn1, Rspry1, Sacm1l, Samtor, Sdf2l1, Sel1l, Serp1, Sertad3, Sfpq, Slc15a3, Slc35b1, Slk, Snrnp40, Spryd3, Ssr3, Stbd1,
Rp2, Stt3b, Suco, Suz12, Syncrip, Tars1, Tasor, Tbcb, Tcerg1, Tgm2, Thbs1, Thoc2, Thumpd1, Tmem167b, Tmem184c, Tnpo1, Txnrd1, Uba5, Ugcg, Uso1, Wapl, Wdr46, Wfs1, Xbp1, Xpo1,
Xpot, Ythdc1, Zc3h12c, Zcchc7, Zcchc9, Zdhhc9, Zfp326, Zmym1, Zmynd19, Zranb2, Zwint

Study: GSE8322
